# LJP005 MCF10A 24H-dasatinib-10

Organism: Homo sapiens
Source: Enrichr library LINCS L1000 Chem Pert
Set type: genes differentially expressed after treatment with a drug or compound
Resource: https://clue.io/

Up-regulated or higher (96):
IGL, HLA-DQA1, ZNF91, TLE2, PLBD1, ISG15, VIPR1, RRAGD, LTBP1, CD44, PIK3R1, NUPR1, DEFB1, HILPDA, C1S, SPTSSA, MUC1, TMT1A, EIF2AK3, FMO2, FAM13A, GOLGA8A, GUSBP3, TXNIP, RPL31,
KDM3A, XIST, BCL2, ADA2, CST1, CELF2, RGS1, GPNMB, SYNE3, SULF1, MAN1A1, PCCA, TNS1, SERPINF1, ACKR3, ASPN, IFI27, QPRT, CALB1, NOTCH3, GATA3, STC1, HOOK2, ELMO1, CP,
TSC22D3, H2AC6, MINDY1, LOC100272216, TRIM22, IGKC, MXRA5, CD3D, ALDH2, S100A4, CAPN1, EAPP, ERBB4, IFITM1, CFD, CD74, AKR1C1, RARRES1, SYNE2, BTN3A3, LEF1, COL18A1, BTG2, HBB, JUN,
WFDC2, YPEL5, SLC26A2, GPR183, NR3C1, FRY, PLPP3, CD9, CFB, FMO3, PTN, IGFBP5, SYBU, EHD3, SELENBP1, GSE1, PRKAR2B, RASGRP1, HSPB8, IRF9, C1R

Down-regulated or lower (80):
ALDH1A3, ANXA3, ASPH, BIRC5, CCN1, CCNA2, CCNB2, CDC20, CDC25A, CDCA4, CDK1, CDKN3, CEP55, CKS1B, CKS2, CLTA, COTL1, CSE1L, DDAH1, DDX21, DKK1, DNAJC9, DPYSL2, DTL, EIF4EBP1,
EREG, EZH2, FOSL1, FSCN1, FST, GINS1, GINS2, JPT1, KIF20A, KPNA2, KRT17, KRT6B, LAMA3, LAMC2, LBR, MAD2L1, MALL, MAP4K4, MCM2, MCM4, MELK, MTHFD2, NFIB, PCNA, PHLDA2,
PLK1, PNP, POLE2, PRSS3, PSPH, PTHLH, PTTG1, RANBP1, RPS4Y1, RRM2, SERPINE1, SERPINE2, SLC16A3, SNRPB, SPHK1, SRM, STMN1, TACC3, THBS1, TOP2A, TRIP13, TUBA4A, TUBB, TUBB4B, TUBB6,
TYMS, UBE2C, UBE2S, UPP1, ZWINT
